# BRD-K01263144

Organism: Homo sapiens
Source: Harmonizome dataset LINCS L1000 CMAP Chemical Perturbation Consensus Signatures
Set type: small molecule perturbation
Association: gene-small molecule associations by differential expression of gene following small molecule perturbation
Measurement: gene expression by L1000 assay

Increased expression (225):
DCTN2, ZNF395, COASY, PREB, IPO13, CD9, ARF3, SUSD5, GGA2, CNPY2, ZNF76, PDK2, COA1, PAN2, NAGLU, ATP6V1F, NKX2-5, ACO1, RORC, SNTA1, MZT2A, CDK5, COL9A3, CIB1, TOP3B,
IGFBP3, EDN3, TRMU, EFNA4, THBS3, DCSTAMP, PLEKHA1, ARNT2, FAT1, RRP7A, PHB1, TSN, FKBP4, DDT, UBASH3A, SYNGR2, GUCY2D, TBC1D22A, AUP1, TXNRD3, PRAME, AK2, PDK4, ANGPT2, BLVRA,
AP1B1, H4C7, PYGO1, TCIRG1, DPF1, EXOSC4, TWF2, PHKA1, TRNAU1AP, ALX3, DDX23, LRP5L, KREMEN2, MAP2K6, PTPRF, ADAMTS3, ABCG1, IBSP, DHX58, CTSB, SAV1, MAPK11, MBTPS2, PTPRK, SMO,
ACE, CIAO3, TRMT2A, RAMP1, MCRS1, CHPF2, FPR3, MMP14, NXPH4, BID, INVS, COL11A2, PRAF2, CIAO1, HTRA1, PMM2, AP4M1, ORMDL2, PTGES3, TPD52L1, CHKB, COMT, HTR7P1, GALNT12, H2AC14,
KCNE1, DPEP2, CD3G, FKBP10, ZDHHC4, ACP5, SEC14L2, TMEM208, ZC4H2, H2BC9, NDRG2, ATP13A1, H2AC13, TFCP2L1, PSMB8, TSHR, IGFLR1, DOCK1, KLHL23, EFNA3, DYRK4, CLTA, PYCR3, ZNF771, DNASE2B,
UCKL1, NDUFAF3, KRT83, DNAL4, SV2A, IL36R, OGDH, SH3TC1, PLP2, C1QL1, PDC, GOLGA2P5, DEF8, CYB561D2, B3GALT1, CITED1, RFNG, CRACDL, LIMK1, OTUB2, GALT, TMEM134, FLNB, PITX1, PMEPA1,
DNAJC10, YIPF2, ERCC3, ACAN, SNF8, SNX13, FOXD1, UBE2E3, BCR, LGALS9, KIF24, STX10, ADAM15, HADHA, TRPM8, RBMS2, TMED3, PPM1F, RETREG1, DLX4, EEF1AKMT3, GRHPR, ACTR1B, TPD52, CABIN1,
RPS26, PDE1B, TRPC4AP, CD52, TMEM223, NFE2L3, PHF10, UCHL1, CAPG, CRIP1, CTDSP2, CXCR5, P3H4, CDK20, BCKDK, CBFA2T2, DAPK2, RNFT2, FAM114A1, GPS1, CLMN, TOR3A, RND2, NUBP2, SLC6A7,
F12, SH2D1A, PTPN18, SIRPA, SLC16A10, PPIEL, GSTP1, FGF2, GSTT1, GTF2H4, POLR1E, TRABD, KLHL22, APBB1, SCMH1, BZW1, PSMB5, DDR1, EPB41L4A, ALKBH4, CREB3, EMILIN1, SLC25A10, HSF4, HAUS4

Decreased expression (178):
FEZ1, RAP2B, CNOT6, P2RX1, MEST, HBD, CRISPLD2, DNAJC6, YTHDC1, PLSCR1, MAML1, CARD8, NID1, ADH5, TCEAL4, TFB2M, RUNX1T1, C5orf22, SHBG, LAT2, TYMS, EPB42, TMCC2, SUB1, RGN,
SLC38A2, SORL1, AHSP, CELF2, OAS2, SPTA1, USP8, SORBS1, PTGER4, DYNLL1, SCGN, ASCC3, AOC3, YTHDF3, SEM1, BCAT2, SLC4A1, ADGRE3, ANK1, RAB21, C7, PLXNC1, KEL, APOM, TSC22D2,
FAM13B, FAM30A, IRF4, OBI1, UBB, GSK3B, GLDC, ARFGEF1, AREG, KCNMB3, ADCYAP1, IRGQ, ART4, RTN2, SLC24A3, PANK3, HNRNPA3, SNCA, TNNT2, NDEL1, GUCY1A2, ASPA, MED13L, ARID3A, KLF1,
RSAD2, SOS2, LAMA2, NFAT5, TOB2, APOA2, APOA1, SPON1, ARID4B, FOSB, PIM2, LILRA3, KAT6B, SYCP1, H2AZ2, OR1D2, ALOXE3, CSTF3, ERC1, PIK3C2A, FLRT3, EIF3M, SOCS2, FBXW11, AEN,
TAF2, HMGCS1, IPCEF1, PDGFRB, RHCE, HSPA1A, SPIN1, ICE1, SEH1L, STAM, ADH1B, TMEM97, ATG3, RNGTT, IL33R, AREL1, BAHCC1, F7, DPM1, MRPS22, SKP2, RPL22, PPP1R15A, PHTF1, NXF3,
ALAS2, SELL, BTN2A3P, PTGS1, PNMA1, ACRV1, RNPS1, VPS13B, CACNA1D, EDNRB, LGALS3BP, CDC42EP3, DMTN, SRSF6, AFP, APOH, DSC2, DNAJB14, ZNF124, ARGLU1, USP32P2, CRHBP, IER5, RNF19B, BMP2K,
PIPOX, MRPL44, PCDH17, CHSY1, C1orf174, PRPF38B, PFDN4, CACNA2D3, PTPN1, TEK, GMEB2, TRPV5, RNF34, ST6GALNAC5, PLEK, SELP, CADM3, RAI2, ZBTB11, SAR1A, FTH1, COX6C, NFRKB, NR0B2, CX3CR1,
PPP2CA, TMOD1, KIF3C
